Gene list: CPC014 HT29 6H-BRD-U86922168-10.0
Species: Homo sapiens
Database: Enrichr library LINCS L1000 Chem Pert
Set type: genes differentially expressed after treatment with a drug or compound
Resource: https://clue.io/

Up-regulated or higher (187):
COX16, HOXD1, OXLD1, BAHCC1, CRKL, C6orf47, SMC1A, APOE, HAVCR1, HFE, CENPS, ACTN1, SLC14A2, LRRC14, BAZ2A, FAM149B1, ATP1A1, PKP3, CCL25, ATP2B1, ANXA4, DPYSL3, CPN2, NFIB, RHOV,
GABRB2, CARMIL1, ANO1, BIN1, LAP3, KCTD5, GPR22, P4HA2, CTBP1, AMDHD2, IVNS1ABP, CTRL, DPM2, HLF, ART1, PRCP, ATP2B3, FOXC2, RAC2, DR1, HIGD1B, ATP6V0E2, DTNA, IL4R, UBQLN2,
BAP1, BCLAF1, DGCR11, KIF5C, ADAM11, EI24, REG1CP, CA14, CACNG4, CAPN10, JPT2, BCL10, HMX1, ANKRD10, BCKDK, CXCR4, CCND2, CYP46A1, SORBS3, HOMER2, PUDP, CYP3A7, ACTG1, COPZ2, CHD8,
C1QB, ADCYAP1, DHRS12, ACSF2, GPR107, CFH, ODR4, PTK2B, NALF1, CENPI, ADAMTS7, VWA7, CRCP, NOS3, CERS4, CCR9, HGD, ATP2B4, CLDN15, TAFAZZIN, CEP76, BRS3, ARHGEF3, DDIT4, DHPS,
CLN8, BOP1, ANKRD17, APBA1, BMP10, ESR1, APOO, INTS3, CACNG5, CLDN7, ANKRA2, CCDC59, ANKRD6, BTN2A2, DYRK2, ATP11A, CD44, PRKAR1B, MFF, PNMA2, ATP2C1, SH3BP5, APEH, HEMK1, ST6GAL1,
ATP6V1C1, HEG1, ALDH18A1, LGI1, REEP5, EIF1AX, PAN2, HIGD2A, UTP14A, BLVRB, CYTH1, ADM, AASS, C1QA, C1orf35, CAPRIN1, BAG4, APOF, FAM174C, PROS1, AK2, HNF4G, FAM153A, MAOB, DKK3,
VPS26C, NABP1, EDEM3, PPIL2, CD8B, POLR1C, TAF1A, ANGPTL2, FGF5, DUSP5, BCL7C, CEP131, C11orf71, RASA1, AP2S1, ASIC2, OXSR1, DCTD, PAIP1, HDAC6, GYS1, RAD50, CCDC6, FDFT1, SYNGR3,
EPOR, MAP3K7, MRPL11, BCR, SYK, CEP85, RFC5, ARID5B, ASPA, HDC, DUT, CDC40

Down-regulated or lower (85):
ABCE1, AGGF1, ALDH9A1, ALDOA, ANAPC5, APOBR, APOL3, APOL5, ASGR2, ATP5MG, ATP8B2, BDH1, BMAL1, BRCA2, BRD3OS, CAMK2B, CASK, CASP7, CASQ2, CD58, CEP135, CHEK2, CHST3, CNTNAP1, COL4A3,
COPB2, COX7C, CPA2, CRISP3, CRK, CYP1A1, CYP2R1, DDAH1, DHRS2, DICER1, ETNPPL, EZR, FH, FHL1, GNG11, GNPAT, HAB1, HBS1L, HLCS, HSPH1, HUS1, IDH3A, IDH3G, IFT122, KRT31,
LHFPL6, MACF1, MAGI1, MBNL1, MELK, NAV2, NCK2, NRAS, NRP1, P2RY14, P2RY2, PDLIM1, PIK3R4, PREPL, PTK2, RBCK1, RBM48, RETREG2, RPL18, RRN3, SBSPON, SPINK2, VCAN, WHRN, WNT7A,
WSB2, YIPF1, ZNF783, ZNF787, ZNF79, ZNHIT2, ZNHIT3, ZNHIT6, ZSCAN12, ZSCAN18
